Gene list: BRD-K87011775
Species: Homo sapiens
Database: Harmonizome dataset LINCS L1000 CMAP Chemical Perturbation Consensus Signatures
Set type: small molecule perturbation
Association: gene-small molecule associations by differential expression of gene following small molecule perturbation
Measurement: gene expression by L1000 assay

Increased expression (2):
- E2F2 (E2F transcription factor 2)
- DHDDS (dehydrodolichyl diphosphate synthase subunit)

Decreased expression (4):
STAP2, LSM5, SNAP25, CDC25B
